REPS1
Homo sapiens, CM4AI KOLF21J CRISPRi Gene Perturbation Atlas, Harmonizome

Up-regulated genes (233):
PEAR1, PHF11, PTGER1, ELAVL4, TLR8, ERN2, ACTG2, ADAM8, PODN, CDRT15L2, CD96, SCGN, EDAR, PHOSPHO2, ADAM10, LRRTM2, C9orf152, ARL5C, SLC44A4, PCGF3, RNF145, DEFB109B, SLC6A12, AKR7A3, LMOD3,
C6orf118, MAP3K21, OSBPL9, COL17A1, CTAGE9, CCNA1, SLC1A6, TOMM20L, KDM2B, BACE2, C4orf50, SLC46A2, TTLL8, KCTD19, CD53, HPGDS, NPAS4, FMC1, DNAAF8, GBP3, ASCL2, SUN3, BEX1, CROCC2, P4HA2,
HHATL, ADGRL4, DNAJC5G, USP2, DND1, LYL1, SLC11A1, MUC1, CAPN14, TMEM45B, CIDEA, PLCL1, TMEM86A, MYO1A, PRDM7, PTGS1, ELOVL3, TMEM236, RBPMS2, CD48, KCNH4, GFY, ANXA1, DENND10, TENT5D,
CXCR6, OBSCN, MROH2A, SPINT4, P2RX3, SCNN1D, NCR3LG1, PSORS1C2, LCN15, ZNF705D, BGN, MMP15, PTPRB, KCNE3, OPTN, ADAMTSL2, GOLGA6L4, CDK5R2, ZFP28, OR2A25, SLC14A2, PLEK2, TMEM225B, FPR2, APOA1,
PARK7, TRAPPC11, PRH2, SMIM40, CLEC19A, OR2AG2, TNFAIP3, RPA4, OR10A2, H4C3, SURF6, H4C14, SPAM1, C6orf52, LHX8, SMPX, IDUA, C1orf105, NPSR1, TEX53, H3C14, LPA, OR52E5, ALLC, TSC22D2,
TMEM70, ITIH1, TMEM191C, SACK1A, CRIP1, AGTPBP1, PLA2G2A, LIMS3, COL9A2, POTEJ, ATG13, NUDT17, ASH1L, PMAIP1, EBF4, C1QL2, ATP13A5, TUBB, AKAP6, HRH4, HAUS5, APOC2, OR8A1, NPAS1, GAPDH,
IL2RB, MPIG6B, TMEM72, SEMA3D, TLDC2, SIAH3, PRSS3, CPHXL, TRHR, DENND2D, DFFA, MS4A4E, STYXL2, CD68, COL6A5, GP1BB, IGSF23, TMPRSS11A, MAB21L3, CLDN22, OR56A1, PI16, ETV3L, VAX2, NUTM2A,
LAT, TRPM8, TBC1D3L, GRIN3B, TSGA10IP, SV2B, AHI1, TEX46, NREP, PPM1F, FNDC11, RGS21, PCDHA10, NAT1, H1-6, OR51M1, ZSCAN23, PNMA8B, PSKH2, NKAIN4, APEH, R3HDML, TRIM47, NIM1K, ITGA8,
CLNK, KCNK2, CHD4, MEIG1, TFAP2D, MAP3K7CL, TDRD6, ABHD8, DHRS12, NBPF8, MS4A6E, TMEM190, EMID1, PADI1, NUTM2B, FGF4, SPAG8, NOVA1, GCKR, ELOF1, CRX, IL21R, KIF12, H4C4, GNGT2,
CCR6, UBAP2, DHH, SULF2, CNTN3, PIRT, UBE2G1, BPIFB1
